# dioxybenzone-5699

Organism: Homo sapiens
Source: Harmonizome dataset CMAP Signatures of Differentially Expressed Genes for Small Molecules
Set type: small molecule perturbation
Association: gene-small molecule associations by differential expression of gene following small molecule perturbation
Measurement: gene expression by microarray

Increased expression (100):
AFF2, APOE, ATF3, BLVRA, BMP2, C5AR2, CACNG1, CADM4, CD1E, CD53, CDH8, CEACAM4, CEP250, CLPS, COL1A1, COL4A3, COPG2IT1, CYP4F11, DDX60, DLX4, DSCAM, DYM, ECM2, EFNB3, EGFR,
FCER1G, FEZ2, FHIT, FHL1, FLJ11292, GRM8, H2BC15, HFE, HLA-DOA, HYAL3, IFIT1, IFIT2, IFIT3, ING2, INHBC, INPP5B, KCNH6, KIR2DL3, LAIR1, LOXL2, LOXL3, MAGEA5P, MAGEC1, MATN3, MED16,
MED25, MICAL2, MMP16, MUC5AC, MYL4, NDP, NEUROD1, NF1, NFKB2, NFX1, NPTXR, NR1I2, NRN1, OAS1, OASL, OR7A10, OR7C1, PDE4C, PDE4D, PHACTR1, PHF7, PHYHIP, PLD1, PMAIP1, PMS2P3,
PPP1R1A, PPP2R2B, RND1, RYR1, SDC2, SDHD, SEMA3B, SEMA4F, SHFL, SLC16A5, SLC67A1-AS, SORCS3, SPRY1, SPX, SYN2, TFR2, TJAP1, TLR8, TRIM10, TSGA10, TSSK2, ULBP1, UTP14A, WRNIP1, ZFAND5

Decreased expression (97):
ARFGAP1, PARD6A, SH2D4A, RCAN3, HSPA1L, TTC33, POMZP3, S100A9, TMUB2, SLC17A5, BFSP1, PYCR3, ZNF350, RNPEPL1, BPGM, EHHADH, MATK, TRAPPC14, ZNF862, ZNF250, MATCAP2, TPST2, GNB2, LRRC20, CHAF1B,
S100A2, CRABP1, FAH, VPS50, FLRT3, GABPA, KIZ, DHRS3, ADORA2B, CEP85, GIT1, TCTA, MSX1, MTARC1, HSD17B11, CYP1A1, ORAI3, LYPD1, ITGA3, FBXL2, ATP13A2, TMEM209, ZNF329, TREM1, TLN1,
HTR1E, PIM2, CCDC186, CASD1, ZNF205, LSM14B, SARS2, LOC100287590, ADGRE5, TBC1D17, ZNF408, MAD1L1, POM121, DUSP8, GUCY1B2, AP1B1, MPC1, ABCC5, SPTLC3, MICAL1, ARRB1, MTHFD2L, MTMR14, GLI3, GSTA4,
FANCC, CGREF1, INSIG2, FAM169A, VPS39, CDK3, FCHO1, CLGN, ODF2, SLC75A1, CIRSR, SLC68A1, LPXN, SCGB2A2, TMEM115, ENTPD7, NKX3-2, STIM1, FAABTP, FABP5, MCOLN1, RRAGD
